Gene list: Ascorbic Acid-2000 mg/kg in Water-Rat-Kidney-3d
Species: Rattus norvegicus
Database: Enrichr library DrugMatrix
Set type: genes differentially expressed in rat or human cells and tissues after a compound
Resource: https://ntp.niehs.nih.gov/drugmatrix/

Up-regulated or higher (367):
Aadat, Abca2, Abhd14b, Abhd17c, Acaa2, Acadl, Acadm, Acadvl, Acd, Acly, Acox1, Acsl1, Acsl4, Acsm2, Acy1, Adh1c, Adi1, Adprs, Auh, Agxt2, Aifm1, Akr1b1, Akr7a3, Akt2, Alb,
Aldh3a2, Amacr, Ammecr1l, Anapc2, Anp32e, Ap2m1, Apcs, Apoc1, Apoe, Apoo, Arf4, Arf5, Arl1, Aspa, Atp1b1, Atp5mc1, Atp5mc2, Atp6ap2, Atp6v1a, Bcas2, Bckdhb, Bkgd, Bsg, Btf3, C17h6orf62-ps1,
C5h1orf210, Calb1, Calm3, Calml4, Cand1, Canx, Cavin3, Ccdc47, Ccni, Cd63, Cdc42, Cdc50a, Cdh1, Cdk1, Cdo1, Ces1c, Cfl1, Cib1, Cln6, Cltc, Cltrn, Cmbl, Cmpk1, Cnn3, Coa5,
Col4a5, Comt, Copb2, Cops9, Cox18, Cox5a, Cp, Cpeb4, Cpq, Cpt1a, Crym, Cryz, Cs, Cstb, Ctsc, Ctsd, Ctsh, Cubn, Cul3, Cwc27, Cyb5a, Cycs, Cyp2e1, Cyp51, Dab2ip,
Dcn, Ddc, Defb1, Degs1, Dgkg, Dhtkd1, Dio1, Dnaja2, Dpp4, Dpp7, Dstn, Dus1l, Dync1li2, Ece1, Egf, Ehd1, Eif5, Eln, Emc3, Emc6, Enpep, Ermp1, Ezr, Faap20, Fabp1,
Fahd1, Fbp1, Fbxo9, Fbxw5, Fgf9, Fh, Fkbp5, Fmo1, Fth1, Fuca1, Furin, Fxyd2, G0s2, Galnt11, Gatm, Gc, Gclm, Gdi2, Ggh, Glb1, Gldc, Glyatl2, Golga7, Gpha2, Gpx3,
Grhpr, Grn, Grpel1, Gsta2, Gstm1, Gsta3, Gstp1, Gusb, Hacl1, Hadh, Hadhb, Herpud1, Hexa, Higd2a, Hipk1, Hnmt, Hnrnpm, Hp, Hprt1, Hsd11b2, Htra1, Iah1, Idh3g, Ifngr1, Igfbp2, Igsf11,
Ipmk, Itm2c, Kansl2, Kat2b, Kcna2, Kdelr2, Kgd4, Khk, Kiaa1191, Klk1b3, Pnp, Lamp1, Lamtor1, Ldha, Ldhal1, LOC120101643, LOC302085, Lrp2, Lrpap1, Lypla1, Lyplal1, Lyz2, Maf, Manba, Map2k1,
Map4k3, Mat2b, Mcee, Mcrip2, Mgat1, Mgat4b, Mgp, Mgst1, Mif, Mmp11, Mmp14, Mpc1, Mrfap1, Mrpl32, Mrps33, Mtarc2, Mtmr6, Mxd4, Napa, Nat8f3, Ncln, Ndfip1, Ndrg1, Ndufa3, Ndufv2,
Nedd4, Cbfb, Nipsnap1, Nit1, Nit2, Nlrp6, Nme1, Npm1, Nt5e, Nubp1, Nudt7, Nupr1, Odc1, Os9, Pah, Pcbp1, Pcca, Pccb, Pdcd7, Pdia3, Pdk2, Pebp1, Pef1, Pgam1, Pgrmc1,
Phb2, Pip4k2c, Plekhb2, Plpbp, Pnpla2, Pnrc2, Ppp1cc, Ppp2ca, Ppp2r1b, Prdx1, Prelid1, Prkd3, Psat1, Psma1, Psma2, Psma4, Psmb7, Psmd5, Ptcd3, Pttg1ip, Pxmp4, Rab29, Rapgef5, Ren, Resf1,
Retreg1, RGD1565889, Rin2, Rpl10, Rpl12, Rpl6, Rps10, Rps17, Rpsa, Rraga, RT1-Da, S100a4, Sar1b, Scn1b, Scp2, Sdcbp, Sdhd, Sec23b, Sec31a, Selenof, Selenop, Sephs2, Serf2, Serp1, Serpina3c,
Serpina3n, Sft2d1, Slc19a1, Slc22a1, Slc25a3, Slc25a4, Slc27a2, Slc37a4, Slc38a3, Slc3a1, Slc4a4, Slc7a12, Slc7a7, Smad4, Snrpb, Snw1, Snx2, Snx3, Snx5, Sod1, Spag9, Sparc, Sparcl1, Spns1, Spp2,
Sptbn1, Srsf11, Srsf5, Stmn1, Sub1, Suclg1, Sult1a1, Sult1c2a, Sult1e1, Swi5, Sypl1, Tbca, Terf2ip, Tgm2, Thnsl2, Timm23, Tle5, Tm9sf1, Tm9sf2, Tmbim6, Tmed2, Tmem39b, Tns1, Tollip, Tpm4,
Tpt1, Trak1, Trir, Tst, Tuba1b, Ube2b, Ubqln1, Ucp1, UGT1A6, Upb1, Wbp1l, Wbp2, Wls, Ybx3, Yrdc, Zfp354a

Down-regulated or lower (233):
Aasdhppt, Adamts1, Akap12, Akap17a, Akr1a1, Amfr, Ankrd13c, Anxa1, Apoa2, Arhgef18, Arl6ip5, Arl8b, Atf3, Atp5f1a, Atp5f1c, Atp5f1d, Atp5mc3, Atp5mf, Atp5pb, Bach1, Banf1, Btg2, Capn15, Ccng1, Cebpd,
Chmp5, Chordc1, Cisd1, Clp1, Clta, Cotl1, Cryab, Cxcl10, Cxxc5, Ddit4l, Ddx24, Ddx27, Depp1, Dhrs11, Diaph1, Dohh, Dusp5, Echdc2, Eef1b2, Eef2, Egr1, Eif3h, Epcam, Esd, Etfb,
Etnk1, Ets2, Fam98a, Fgl2, Flna, Folr1, Fos, Gabarap, Gars1, Gbe1, Gclc, Gk, Glod5, Gpm6a, Guk1, Haao, Hao2, Hbs1l, Hccs, Hdip1, Hk1, Hmga2, Hmgb1, Hmox1, Hrg,
Hsbp1, Hspa5, Hspa8, Hspe1, Hypk, Ibsp, Ier2, Ifrd1, Igfbp5, Immt, Irf2bpl, Itpa, Jun, Kank1, Kctd6, Kdelr1, Klf4, Klf6, Kmt5c, Krt7, Lamtor2, Larp4b, Lmcd1, LOC100125365, LOC103690178,
LOC690109, Lrp6, Mgat3, Micos10, Mpnd, Mpp1, Mrpl11, Mrpl16, Mrpl28, Mrps12, Mrps16, Mrps30, Mrps35, Msrb1, Myh9, Naxd, Naxe, Ndel1, Ndufb5, Ndufb8, Ndufs2, Ndufs6, Nlgn2, Nme2, Npc2,
Nptn, Nsmaf, Nudt4, Osgin1, Ostf1, Palm2akap2, Pck1, Pcolce, Pecr, Pex13, Pfdn1, Pgcka1, Pgk1, Phpt1, Pip4p2, Pkd2, Pklr, Plau, Pop5, Popdc2, Ppp1r1a, Prodh2, Psmb4, Psmc2, Psmd12,
Psmd6, Pth2r, Pts, Pxmp2, Rab5if, Ran, Rap1gap, Rela, RGD1561181, Rho, Rhoc, Ripk4, Rnaset2, Rnf10, Rnf128, Rpl10a, Rpl23, Rpl29, Rpl32, Rpl35a, Rpl39, Rps15, Rps19, Rps7-ps20, Rps8,
S100a16, Sars1, Scnm1, Sctr, Sdf2l1, Selenow, Septin4, Sert1, Sertad2, Slc20a1, Slc22a12, Slc25a25, Slc48a1, Slc7a9, Slpi, Smagp, Smco4, Snrnp27, Son, Sostdc1, Spp1, Srxn1, St3gal6, Tacr1, Tagln,
Tceal9, Timm10, Tjap1, Tln1, Tmed10, Tmem204, Tmem252, Tmem50a, Tmem51, Tmlhe, Tnfsf12, Tpm2, Tram1, Trio, Tsc22d1, Tubb4b, Txn1, Txnip, Tyrobp, Uap1l1, Ubxn6, Ugdh, Uqcrh, Urod, Use1,
Usp40, Vmp1, Wfdc2, Wsb2, Yipf1, Zfand6, Zfp36, Zfp36l1
